# KIAA2013

Organism: Homo sapiens
Source: CM4AI KOLF21J CRISPRi Gene Perturbation Atlas, Harmonizome

Up-regulated genes (221):
ABCC11 ACY3 ADIPOQ AKAP14 AKAP6 AKR1D1 ALB ALDH3A1 ALDH8A1 ALOX5AP ANGPTL5 ANKRD30A ANKRD30BL APLNR APOA5 APOC2 APOH APOL6 AQP7 ARK2N ARPC1B ATP5MC1 BAAT BFSP2 BNIP5
C11orf87 C1QL4 C1QTNF8 CALR3 CAMK2A CAMK2D CAPNS2 CAPSL CCDC27 CCDC9B CCNA1 CCNI2 CD300LF CDH17 CFAP100 CFHR5 CHI3L2 CHRDL2 CHRM4 CHRND CNTNAP3C CNTNAP4 COL1A2 CORO7 CPEB2
CRTAC1 CRY2 CRYBB2 CTSF CTXN3 CYB5B CYP1A1 DDX53 DEFB131A DGKA DHX32 DPRX DRD2 ENDOG FAM133B FAM228A FBP1 FCGR2A FCHO2 FIBIN FIMP1 FNDC7 FNDC8 FOXC1 FOXK1
FOXN4 FSD1L GABRR2 GABRR3 GLOD5 GLUD2 GNG11 GPC5 GPR75 GPR85 GRIK2 GSC2 GSDMC GSTA1 H1-6 H2AC12 H3-7 HIC2 HSF4 HTR3E HUS1B IFITM10 IL2RA IRX5 ITIH4
ITPKB ITPR1 JAM3 KASH5 KCNA2 KCNB1 KCNH3 KCTD4 KIAA1755 KISS1 KL KLHL41 KLK6 LGALS12 LGR5 LLGL2 LOC124903233 LOXL4 LY6G5C MAGEA1 MATN1 MED28 MMP10 MST1 MSX2
MYF6 MZB1 NCOA1 NDST4 NECTIN4 NELL1 NETO1 NFIX NKX2-6 NOTO NPIPB8 NPPA NWD2 OLAH OLIG2 OPRD1 OR4D2 OR51B6 OR52A5 OR5B2 OR5V1 PARVA PARVG PDIA2 PGA3
PGC PHOX2A PIH1D2 PLA2G12B PLTP PLVAP PODNL1 POPDC2 POU2AF1 PPIP5K2 PRELP PRH2 PRR20G PRSS56 PSMD2 PTK6 PTPN22 PTPRE RAB23 RABEP2 RAD50 RDH8 ROPN1B RSBN1L SCN10A
SEC14L3 SGPP2 SHANK1 SLC13A5 SLC30A2 SLC45A2 SLC6A3 SLC7A9 SLITRK1 SMIM43 SMIM45 SNX20 SPMIP11 SPMIP8 SRSF5 ST8SIA4 STMN3 SULT2A1 SYT10 TBX20 TEKT2 TEX36 TGFB1 TGM7 THPO
TIGIT TM6SF1 TMEM151A TMEM191B TMEM86A TNS2 TSSK4 TUBB4A UBXN4 UCP1 UPK3B USP21 VSIG8 VWA7 WNT9B YJU2B ZDHHC24 ZMYM6 ZNF132 ZNF556 ZSCAN5B
